Set: bisacodyl-3297
Species: Homo sapiens
Database: Harmonizome dataset CMAP Signatures of Differentially Expressed Genes for Small Molecules
Set type: small molecule perturbation
Association: gene-small molecule associations by differential expression of gene following small molecule perturbation
Measurement: gene expression by microarray

Increased expression (97):
- AKAP9 (A-kinase anchoring protein 9)
- EED (embryonic ectoderm development)
- EDN1 (endothelin 1)
- HIC2 (HIC ZBTB transcriptional repressor 2)
- LCT (lactase)
- NSD3 (nuclear receptor binding SET domain protein 3)
- HOXB2 (homeobox B2)
- PTPN21 (protein tyrosine phosphatase non-receptor type 21)
- OVOL1 (ovo like transcriptional repressor 1)
- TXNIP (thioredoxin interacting protein)
- RASSF1 (Ras association domain family member 1)
- RBM48 (RNA binding motif protein 48)
- MAFF (MAF bZIP transcription factor F)
- GLS (glutaminase)
- KLHL24 (kelch like family member 24)
- CYP1A1 (cytochrome P450 family 1 subfamily A member 1)
- DUSP1 (dual specificity phosphatase 1)
- ATF3 (activating transcription factor 3)
- ZNF335 (zinc finger protein 335)
- NFYA (nuclear transcription factor Y subunit alpha)
- FLCN (folliculin)
- TENT5A (terminal nucleotidyltransferase 5A)
- ZBTB40 (zinc finger and BTB domain containing 40)
- PUM1 (pumilio RNA binding family member 1)
- CCNT2 (cyclin T2)
- NACA (nascent polypeptide associated complex subunit alpha)
- RBM5 (RNA binding motif protein 5)
- YTHDC1 (YTH N6-methyladenosine RNA binding protein C1)
- HNRNPD (heterogeneous nuclear ribonucleoprotein D)
- AVPI1 (arginine vasopressin induced 1)
- HBP1 (HMG-box transcription factor 1)
- GEM (GTP binding protein overexpressed in skeletal muscle)
- ADM (adrenomedullin)
- EWSR1 (EWS RNA binding protein 1)
- EGR1 (early growth response 1)
- GOLGA4 (golgin A4)
- RBM15 (RNA binding motif protein 15)
- VCPIP1 (valosin containing protein interacting protein 1)
- ID1 (inhibitor of DNA binding 1)
- ZNF451 (zinc finger protein 451)
- KLHL20 (kelch like family member 20)
- JUN (Jun proto-oncogene, AP-1 transcription factor subunit)
- BAAT (bile acid-CoA:amino acid N-acyltransferase)
- CLDN1 (claudin 1)
- ZFX (zinc finger protein X-linked)
- BCL6 (BCL6 transcription repressor)
- NFAT5 (nuclear factor of activated T cells 5)
- SKIL (SKI like proto-oncogene)
- SLC6A6 (solute carrier family 6 member 6)
- CCDC186 (coiled-coil domain containing 186)
- CLK4 (CDC like kinase 4)
- ZFAND6 (zinc finger AN1-type containing 6)
- HOXC13 (homeobox C13)
- COL3A1 (collagen type III alpha 1 chain)
- LPP (LIM domain containing preferred translocation partner in lipoma)
- PCDH9 (protocadherin 9)
- SGPP1 (sphingosine-1-phosphate phosphatase 1)
- CLK1 (CDC like kinase 1)
- IRS2 (insulin receptor substrate 2)
- INSL4 (insulin like 4)
- MEF2D (myocyte enhancer factor 2D)
- SPTAN1 (spectrin alpha, non-erythrocytic 1)
- ARNT (aryl hydrocarbon receptor nuclear translocator)
- AKAP8L (A-kinase anchoring protein 8 like)
- NT5M (5',3'-nucleotidase, mitochondrial)
- N4BP2L2 (NEDD4 binding protein 2 like 2)
- NOS1AP (nitric oxide synthase 1 adaptor protein)
- SRSF5 (serine and arginine rich splicing factor 5)
- PCNX1 (pecanex 1)
- TRA2A (transformer 2 alpha homolog)
- ZMYM2 (zinc finger MYM-type containing 2)
- LDLR (low density lipoprotein receptor)
- SLC19A2 (solute carrier family 19 member 2)
- DUSP4 (dual specificity phosphatase 4)
- SPRY4 (sprouty RTK signaling antagonist 4)
- GPRC5A (G protein-coupled receptor class C group 5 member A)
- CTTN (cortactin)
- SOX9 (SRY-box transcription factor 9)
- PPP1R15A (protein phosphatase 1 regulatory subunit 15A)
- KLF6 (KLF transcription factor 6)
- H4C3 (H4 clustered histone 3)
- RSRC2 (arginine and serine rich coiled-coil 2)
- ETNK1 (ethanolamine kinase 1)
- NR3C1 (nuclear receptor subfamily 3 group C member 1)
- GPATCH3 (G-patch domain containing 3)
- MAFG (MAF bZIP transcription factor G)
- SWAP70 (switching B cell complex subunit SWAP70)
- IP6K2 (inositol hexakisphosphate kinase 2)
- NR4A2 (nuclear receptor subfamily 4 group A member 2)
- SLC4A7 (solute carrier family 4 member 7)
- EDRF1 (erythroid differentiation regulatory factor 1)
- SLC38A2 (solute carrier family 38 member 2)
- PDS5B (PDS5 cohesin associated factor B)
- OGA (O-GlcNAcase)
- CCN1 (cellular communication network factor 1)
- TCF25 (TCF25 ribosome quality control complex subunit)
- CCDC88C (coiled-coil and HOOK domain protein 88C)

Decreased expression (99):
- SEPHS2 (selenophosphate synthetase 2)
- DOLK (dolichol kinase)
- TRMT1L (tRNA methyltransferase 1L)
- CDKN2C (cyclin dependent kinase inhibitor 2C)
- FJX1 (four-jointed box kinase 1)
- SUOX (sulfite oxidase)
- SLC30A1 (solute carrier family 30 member 1)
- TRIM45 (tripartite motif containing 45)
- SPC25 (SPC25 component of NDC80 kinetochore complex)
- DDIT4 (DNA damage inducible transcript 4)
- SLC1A5 (solute carrier family 1 member 5)
- HPS6 (HPS6 biogenesis of lysosomal organelles complex 2 subunit 3)
- RIOX1 (ribosomal oxygenase 1)
- CYP26A1 (cytochrome P450 family 26 subfamily A member 1)
- SRGAP2 (SLIT-ROBO Rho GTPase activating protein 2)
- S100PBP (S100P binding protein)
- ARMCX1 (armadillo repeat containing X-linked 1)
- WDR3 (WD repeat domain 3)
- EFL1 (elongation factor like GTPase 1)
- PEX11B (peroxisomal biogenesis factor 11 beta)
- RPP40 (ribonuclease P/MRP subunit p40)
- CYREN (cell cycle regulator of NHEJ)
- DNAAF2 (dynein axonemal assembly factor 2)
- HIRIP3 (HIRA interacting protein 3)
- ZBED8 (zinc finger BED-type containing 8)
- GCA (grancalcin)
- PEX12 (peroxisomal biogenesis factor 12)
- MRPS31 (mitochondrial ribosomal protein S31)
- SACS (sacsin molecular chaperone)
- ASTE1 (asteroid structure-specific endonuclease 1)
- GTF2E1 (general transcription factor IIE subunit 1)
- OXSM (3-oxoacyl-ACP synthase, mitochondrial)
- SLC37A4 (solute carrier family 37 member 4)
- POLR3B (RNA polymerase III subunit B)
- ASB13 (ankyrin repeat and SOCS box containing 13)
- HSPBAP1 (HSPB1 associated protein 1)
- CBR3 (carbonyl reductase 3)
- MORC2 (MORC family CW-type zinc finger 2)
- ZNF248 (zinc finger protein 248)
- PRR15L (proline rich 15 like)
- RSAD1 (radical S-adenosyl methionine domain containing 1)
- EEF2KMT (eukaryotic elongation factor 2 lysine methyltransferase)
- THNSL1 (threonine synthase like 1)
- GEMIN6 (gem nuclear organelle associated protein 6)
- TRMT61B (tRNA methyltransferase 61B)
- GLRX2 (glutaredoxin 2)
- SLC25A28 (solute carrier family 25 member 28)
- CWF19L1 (CWF19 like cell cycle control factor 1)
- DNAJC17 (DnaJ heat shock protein family (Hsp40) member C17)
- XPC (XPC complex subunit, DNA damage recognition and repair factor)
- PRR3 (proline rich 3)
- ZSCAN9 (zinc finger and SCAN domain containing 9)
- RANBP6 (RAN binding protein 6)
- TFB1M (transcription factor B1, mitochondrial)
- MACROH2A2 (macroH2A.2 histone)
- TRAPPC13 (trafficking protein particle complex subunit 13)
- LOC100287590
- SCO2 (synthesis of cytochrome C oxidase 2)
- RPUSD2 (RNA pseudouridine synthase domain containing 2)
- ZC3H4 (zinc finger CCCH-type containing 4)
- MXD3 (MAX dimerization protein 3)
- ZNF239 (zinc finger protein 239)
- TBC1D31 (TBC1 domain family member 31)
- RDH14 (retinol dehydrogenase 14)
- TTC4 (tetratricopeptide repeat domain 4)
- VANGL1 (VANGL planar cell polarity protein 1)
- RHOBTB1 (Rho related BTB domain containing 1)
- ZNF668 (zinc finger protein 668)
- MTNAP1 (mitochondrial nucleoid associated protein 1)
- ZKSCAN4 (zinc finger with KRAB and SCAN domains 4)
- LOC642236
- WDR5B (WD repeat domain 5B)
- ZBTB24 (zinc finger and BTB domain containing 24)
- ZNF23 (zinc finger protein 23)
- BBS10 (Bardet-Biedl syndrome 10)
- FANCF (FA complementation group F)
- PALB2 (partner and localizer of BRCA2)
- RIBC2 (RIB43A domain with coiled-coils 2)
- PCF11 (PCF11 cleavage and polyadenylation factor subunit)
- NELFE (negative elongation factor complex member E)
- ZNF302 (zinc finger protein 302)
- ZNF189 (zinc finger protein 189)
- HPS5 (HPS5 biogenesis of lysosomal organelles complex 2 subunit 2)
- ANKRD46 (ankyrin repeat domain 46)
- FADD (Fas associated via death domain)
- FAM30A (family with sequence similarity 30 member A)
- ZFP30 (ZFP30 zinc finger protein)
- SPATA7 (spermatogenesis associated 7)
- KRCC1 (lysine rich coiled-coil 1)
- MRNIP (MRN complex interacting protein)
- SLC33A1 (solute carrier family 33 member 1)
- ZNF510 (zinc finger protein 510)
- TNFRSF1A (TNF receptor superfamily member 1A)
- MKKS (MKKS centrosomal shuttling protein)
- ZNF7 (zinc finger protein 7)
- ZW10 (zw10 kinetochore protein)
- PAGR1 (PAXIP1 associated glutamate rich protein 1)
- FZD4 (frizzled class receptor 4)
- ALAS1 (5'-aminolevulinate synthase 1)
